Organism: Homo sapiens
Source: Harmonizome dataset LINCS L1000 CMAP Signatures of Differentially Expressed Genes for Small Molecules
Set type: small molecule perturbation
Association: gene-small molecule associations by differential expression of gene following small molecule perturbation
Measurement: gene expression by L1000 assay

Increased expression (50):
ADD3, ALDH1A3, AURKA, BPTF, BRD4, CA2, CD69, CHST15, CLDN3, CLEC2B, COCH, COMP, DDX10, DKK3, DLK1, DPP4, EIF5B, EREG, GNA11, GPRC5B, H1-2, HDGFL3, INSR, KIF5B, LRRFIP1,
LUC7L3, MTA1, MYLK, NQO1, NT5E, PEX11A, PPIG, PRKCB, PRRC2C, PRSS2, PTGS1, RBM25, RGS10, RSL1D1, S100A7, SEC62, SERPINA5, SLC38A1, SRP72, SSB, THOC2, TIMP3, TOB1, ZEB1, ZNF91

Decreased expression (81):
1060P11.3 ACTB ADH1B ADM AGA ALDH3A1 ANOS1 APLP2 ATP1B1 BASP1 C7 CBR3 CCL19 CCL2 CDCA4 CDH2 CDK1 COPS7A COXFA4L2 CPS1 CXCL10 CXCL12 CYB5A DEPP1 DTL
DUSP5 EMP1 ENO1 ENO2 FBP1 FCN3 FIS1 GADD45B GBP1 GPNMB HBB HILPDA HMGCS1 IER3 IFITM1 IL32 INSIG1 IRF1 KRT7 KRT8 L1CAM LGALS3BP LMCD1 MAFB MSH6
MYC NAMPT NEFL NFKBIA NR4A1 NRCAM NREP OPN3 P4HA2 PHLDA2 PLEKHJ1 PNMA2 RAB7A RGS4 RNASE4 RNH1 S100A11 SCGB1A1 SH3YL1 SLC6A8 SLC75A1 SOX4 TAGLN2 TCIM TCN1
THBS2 UBE2A USP1 WEE1 XPO7 YWHAE

Gene list: BRD-K92428232_GSK-461364_HA1E_24_h_0.12_um
